Organism: Mus musculus
Source: Enrichr library RNAseq Automatic GEO Signatures Mouse
Set type: genes differentially expressed between conditions of a GEO RNA-seq study

Up-regulated or higher (250):
Epb41l3, Rsrp1, Gm6498, Uros, Tars2, Hnrnph3, Trmt44, Trpm2, Gripap1, Flcn, Gm3383, Dnajc7, Galnt6, Eif4a2, Usp2, Mitd1, Mms19, Celsr2, Pusl1, Lcor, Scn3b, Iqch, Gm13722, Rgp1, Tmem231,
B4galt3, Sltm, Nagk, Ndn, Fhod1, Chuk, Fbrs, C9orf72, Npff, Frrs1, Sec61a2, Senp2, Ermard, Slc26a11, Hnrnph1, Ttc39c, 6430571L13Rik, Gm2420, Col17a1, Il1rapl1, Cadm2, Nop56, AC149090.1, Them4, Mdm4,
Gdf15, Filip1l, Ackr3, Ddx11, Ssbp1, Vma12, Ninj1, Pde2a, Dalrd3, Gm2237, Rnf213, N4bp2l1, Prpf39, Gnal, Ldb1, A630001G21Rik, Plk2, Gm8050, Acp6, Ankrd16, Fggy, Mcoln1, Smpd2, Fcrl1, Akap7,
Galnt3, Fancg, Rabggta, Trmt10a, Gm7935, Abca6, Rrp7a, Trmt1, Trub1, Glrp1, Trpv4, Oas2, Uba7, Fnbp4, Prr14, Bcl2l2, Ano7, Letm2, Arhgap19, Oas1b, Cfl2, Liph, P2rx1, Krt14, Sh2d6,
Rfng, Gm3194, Ceacam1, Pttg1, Gm12366, Ift88, Fads3, Aloxe3, Abhd10, Lamtor3l, Calhm6, Mtx3, Gria3, Mlph, Atg4d, Mettl17, Snapc3, Eva1a, Tagap1, Gm3739, Marchf10, Treml1, Osgin1, Otulinl, Tmem154,
Foxred2, Nuak2, Gga3, Gm20257, Gm16523, Gm9958, Tango2, Trim66, Pisd-ps1, Ppil4, Galt, Pts, Ctc1, Gm3629, Mon2, Czib, Dmac2, Dclre1b, Crlf3, Krt15, Trmt6, Tgfbr3l, Gm11400, Arrdc1, Zc3h7a,
Nmrk1, Dcakd, Nmt2, Gm13369, Zup1, Paxbp1, Nexn, Gtpbp2, Krt79, Rcbtb2, Crebl2, Zbtb35, Isca2, Ypel3, Pip4p1, Ppox, Wdr77, Fbxo11, Gm3488, Nsun5, Eif2b3, Smndc1, Cfap20, Gnl3, Ptprk,
Dusp11, Gps2, Gm26965, Ccdc137, Msto1, Sirt7, Tmem126b, Atxn7l1, Hnrnpdl, Tedc2, Bri3, Uimc1, Clk1, Slamf1, Tmem81, Krt17, Herc4, Abcg3, Gm3411, Gm3636, Slc36a1, Tmco6, Akap8, Aagab, Atat1,
Adck5, Chfr, Zfp82, Parp2, Gm45140, Plcxd2, Ccn2, Krt5, Ccnt2, Slc1a3, Arrdc2, Spice1, Klhl23, Cdc25b, Camk1, Abcg1, Naip5, Rapsn, Gm10644, Phf21b, Aasdh, RP23-281F13.1, Ntaq1, Sfi1, Cryz,
Tha1, Baiap2l1, Mob3c, Mmp13, Mllt11, Anapc15, Mettl25b, Snx24, Flt3l, Trim23, Kcnj9, Otulin, Gm7224, Dsc3, Rev1, Gramd1b, 4930518I15Rik, Ankrd12, Grap, Tial1, Exosc5, Slc35d2, Pirb, Gm3239, Gm16867

Down-regulated or lower (250):
Rab11fip1, Tlr12, Slc6a16, Chst12, Frmd8, Foxm1, Pacsin1, Ptger4, Elovl7, Tspan33, Alcam, Fgr, Actr3b, Pcdhgb1, Sc5d, Eif4g1, Hip1, Trpc4, Supt16, Agap1, Lmbrd2, Ank, Rab7b, Cadm4, Tmem51,
Abi3bp, Dcstamp, Slc25a13, Igfbp4, Gnas, Emc10, Cmtm3, Tyrobp, Fxyd5, Plekha1, Gm15725, Treml2, Fndc4, Trem2, Slc25a25, Ramp1, Egr2, Glg1, Eeig1, Rap2b, Pik3r3, Bhlhe40, Hmga1, Slc4a11, Fgf13,
Cited4, Slc44a1, Mfge8, St14, Litaf, Kynu, Tmem176b, Ltbp3, Kcnj2, Eif4ebp2, Adss1, Lamb2, Cnn3, Tmem176a, Plau, Marchf3, Adamts1, Corin, Kcnma1, Pdcd1, Spp1, Rhoc, Cers6, Nicol1, Cst7,
Igf1, Tmem163, Chst3, Tspan5, Cacna1a, Trpm6, Tcf24, Ranbp2, Jag2, Tmem178, Bmp2k, Mxra7, Cspg4, Insig1, 6430548M08Rik, Cd14, Etl4, St8sia6, Mfsd12, Gusb, Adcy3, Slc68a1, Zfp607a, Kif1a, Ctnna3,
Ldlrad3, F8a, Atp8b2, Gpr153, Wfdc17, Nanos1, Ppm1j, Aspm, Sh3pxd2b, Mrip-ps, Ptchd1, Il4i1, Apbb1, Prrc2b, Smad7, Axl, Gas2l3, Chst7, Cdk13, Fbn2, Slc41a2, Ldlr, Rbm15b, Msmo1, Ccdc88a,
Srebf2, Fxyd6, Ctse, Tbc1d4, Atad2b, Ephx1, Arrdc4, Ptprg, Asb11, Atp8b1, Ghr, Arhgdia, Elavl4, Lrpap1, Hmgcs1, Tsc22d1, Baiap2l2, Irf2bpl, CAAA01147332.1, Fam89b, Slc45a3, Ccna2, Abi2, Pea15a, Spen,
Bambi, Tns1, St8sia4, Xylt1, Plp2, Aplp2, Nfya, Postn, AF529169, Tlnrd1, Mmp14, Hsd17b7, Fzd7, Flt1, Colec12, Tnrc18, Fabp5, Dkk2, Cyp51, Mfhas1, Zbtb7a, Klrb1b, Csf1, Hacd2, Fmn1,
Itpripl2, Mapkapk2, Gas7, Sel1l3, Cap1, Gpr165, Atp6v0d2, Ankrd52, Fzd9, Pianp, Egln3, Rem1, B430305J03Rik, Idi1, Gng12, Otud1, Tmem205, Rab11fip4, Lasp1, Mamdc2, Tcap, Itgax, Antxr2, Agfg2, Ddx6,
Clec7a, Lpl, Crip1, Smo, Sqle, Yipf7, Hs3st1, Asb10, Prickle1, Nab2, Map1lc3a, Cd300lb, Kcna3, Efr3b, Endod1, Cd34, Ch25h, Sulf2, Lox, Zfp787, Robo2, Alox5, Chst10, Myo5a, Wif1,
Procr, Fdps, Crlf2, Syngr2, Prokr1, Gm336, Cx3cr1, Gpnmb, Kat6a, Arap2, Arhgap26, Treml6, Phlda1, Zfp516, Ncor2, Jup, Myo1e, Zfpm1, Nbl1, Fam20c, Gtf3c4, Fabp3, Cxcl14, Sox5, Entrep1

Set: Trem2 Resident Myeloid Ps2App GSE140744 1
Study: GSE140744
